Organism: Homo sapiens
Source: Enrichr library LINCS L1000 Chem Pert
Set type: genes differentially expressed after treatment with a drug or compound
Resource: https://clue.io/

Up-regulated or higher (32):
- GPRASP3 (G protein-coupled receptor associated sorting protein family member 3)
- IDE (insulin degrading enzyme)
- ZSCAN2 (zinc finger and SCAN domain containing 2)
- CD6 (CD6 molecule)
- FMO2 (flavin containing dimethylaniline monoxygenase 2)
- ZWILCH (zwilch kinetochore protein)
- MMP1 (matrix metallopeptidase 1)
- HCG4B (HLA complex group 4B)
- GPX3 (glutathione peroxidase 3)
- CA14 (carbonic anhydrase 14)
- IER3IP1 (immediate early response 3 interacting protein 1)
- DNTTIP2 (deoxynucleotidyltransferase terminal interacting protein 2)
- CD80 (CD80 molecule)
- XK (X-linked Kx blood group antigen, Kell and VPS13A binding protein)
- CD8B (CD8 subunit beta)
- SQOR (sulfide quinone oxidoreductase)
- DNAJC6 (DnaJ heat shock protein family (Hsp40) member C6)
- BAG3 (BAG cochaperone 3)
- CAPN10 (calpain 10)
- ZSCAN18 (zinc finger and SCAN domain containing 18)
- EHD1 (EH domain containing 1)
- CASP10 (caspase 10)
- PTGDR (prostaglandin D2 receptor)
- ZSWIM1 (zinc finger SWIM-type containing 1)
- ATXN2L (ataxin 2 like)
- STX1A (syntaxin 1A)
- IL13RA1 (interleukin 13 receptor subunit alpha 1)
- NPAS1 (neuronal PAS domain protein 1)
- AQP1 (aquaporin 1 (Colton blood group))
- CASP1 (caspase 1)
- IFNA2 (interferon alpha 2)
- COPS8 (COP9 signalosome subunit 8)

Down-regulated or lower (40):
- GAPDH (glyceraldehyde-3-phosphate dehydrogenase)
- BMP3 (bone morphogenetic protein 3)
- ASB8 (ankyrin repeat and SOCS box containing 8)
- NR0B2 (nuclear receptor subfamily 0 group B member 2)
- NOS2 (nitric oxide synthase 2)
- RAB11FIP2 (RAB11 family interacting protein 2)
- IDH3A (isocitrate dehydrogenase (NAD(+)) 3 catalytic subunit alpha)
- IFNW1 (interferon omega 1)
- PWP1 (PWP1 homolog, endonuclein)
- AKAP13 (A-kinase anchoring protein 13)
- CD40 (CD40 molecule)
- BRD3OS (BRD3 opposite strand)
- FTSJ1 (FtsJ RNA 2'-O-methyltransferase 1)
- IL16 (interleukin 16)
- FCGR2C (Fc gamma receptor IIc (gene/pseudogene))
- ERVMER34-1 (endogenous retrovirus group MER34 member 1, envelope)
- CCDC30 (coiled-coil domain containing 30)
- AFF1 (ALF transcription elongation factor 1)
- NR0B1 (nuclear receptor subfamily 0 group B member 1)
- GOLPH3 (golgi phosphoprotein 3)
- CDKN1B (cyclin dependent kinase inhibitor 1B)
- P2RY14 (purinergic receptor P2Y14)
- P2RY2 (purinergic receptor P2Y2)
- POU3F2 (POU class 3 homeobox 2)
- RIPOR1 (RHO family interacting cell polarization regulator 1)
- BAHCC1 (BAH domain and coiled-coil containing 1)
- NRF1 (nuclear respiratory factor 1)
- MEAK7 (MTOR associated protein MEAK7)
- CALY (calcyon neuron specific vesicular protein)
- ACAA2 (acetyl-CoA acyltransferase 2)
- DCAF8 (DDB1 and CUL4 associated factor 8)
- ALPG (alkaline phosphatase, germ cell)
- ZNF10 (zinc finger protein 10)
- IDUA (alpha-L-iduronidase)
- HAVCR1 (hepatitis A virus cellular receptor 1)
- CDC27 (cell division cycle 27)
- ADRB3 (adrenoceptor beta 3)
- RBCK1 (RANBP2-type and C3HC4-type zinc finger containing 1)
- DEFB1 (defensin beta 1)
- ADD3 (adducin 3)

Gene set: CPC017 HEPG2 6H-ag 538-10.0
